Gene list: Irf8 KO mouse GSE24972 sample 2997
Species: Mus musculus
Database: Enrichr library Gene Perturbations from GEO
Study: GSE24972
Set type: genes differentially expressed after knockdown, knockout, mutation or overexpression of the named gene
Resource: http://www.ncbi.nlm.nih.gov/geo/

Up-regulated or higher (356):
Akip1, Tmem209, Gimap3, Cnn3, BC147527, Ssh2, Med10, Etfrf1, Dnah8, Api5, Emb, Mir350, Amz2, Asf1a, Spata13, Smurf2, Gdpd3, LOC435333, Med6, Hcfc2, Eid3, Sap30, Pdcd4, Cirbp, Eif1ax,
Zfp706, Txndc17, Cd69, Golim4, Ssr2, Igk-V28, Gpr151, Ptges3l, Cops5, Eno1, Nudt15, Eef1e1, Cep55, V165-D-J-C mu, Elmod3, Egln2, Xist, Pcgf6, Ifit3, Zfp959, Slfn2, Slc33a1, E330037G11Rik, Zcchc9, Mir181b-2,
Mup6, Sanbr, Tipin, Ptpn22, Fcer2a, Zfp975, Cep43, Jak2, Gmfg, H2ac6, Ebp, Sla, Sepsecs, Sgk3, Ttl, Yeats4, Nutf2, Mrpl57, Rap1b, Hs3st1, Pa2g4, Tmem267, Asxl1, Ergic1, Mir374b, Slfn9,
Gemin6, Dbf4, Dhfr, Pmpcb, Zfp558, Akt2, Stard7, Qtman, 3830403N18Rik, Ccdc28a, Gmeb2, Polr1b, Lclat1, Pcmtd1, Lilra6, 2010204K13Rik, Capns1, BC018473, Tmed4, Septin7, Ubxn7, Mir29b-2, Tspan5, Mir29b-1, Spata6,
Syap1, Macroh2a2, Snord16a, Sdhaf4, Ska2, Sirt1, Mir599, Fhl3, Snapc5, Snord49a, Zfp932, Brcc3, Zfp773, Abhd17b, Fut8, EU599041, Rab9, Mela, Zfp54, Snord82, Pik3ip1, Gtf2b, Tnfaip8, Mrps26, Gcsh,
Tmsb15l, Get3, Zfp1006, Zfp318, Rgs13, Gprc5b, Ephx1, Alg5, Clcn5, Snord1b, G530011O06Rik, Ubr7, Zfp36l2, Pdpr, Erdr1x, Gm20274, Psmc1, Gm10551, Setbp1, Prkce, Myc, Ahcyl2, Plgrkt, Sat1, Mospd2,
Akr1e1, Ndufb6, Glrx3, Tmem106b, Prorsd1, Gkap1, Fam177a, Echdc1, Ms4a4c, Klhl6, Tfdp2, Exd2, Rnd3, BC005685, Cnot8, Serpina1c, Snord96a, Tsen15, Actr6, Igkv8-30, Zfp1, Adipor2, Hpf1, Mcm7, Ccnb1ip1,
Taf1a, Phtf1os, Snord68, Snord61, Dynlt3, Ogfrl1, Serpine2, Gm6195, Mir92-1, Rnf113a2, Dpagt1, Fkbp5, Wbp1, Irf8, Rgs2, Ccdc152, Hint3, Cdca7, Cyb5d1, Mad2l1, Nifk, Psmd7, Tsc22d3, Cep57, Serpinb1a,
A630052C17Rik, Gm16498, 1500002F19Rik, Srgn, Slc30a4, Ifit1, Mcee, H2ac15, Ctse, Mtcp1, Timm21, Rida, St6galnac1, Slc39a10, Or2aj6, Snora70, Gns, Srp54c, Rwdd4a, Tmx2, Mgst1, Tmem243, Ly96, Kif20b, Lyset,
Sympk, Abhd12, Sc5d, Ube2q2, Cmc2, Txnl4b, Cmah, Ddx28, Spmip4, Or5b96, Apip, Zfp955b, Mcm4, Acaca, Id2, Cecr2, Vcpkmt, Magohb, Tfcp2, Tars1, Zfp931, Snora34, Tceal1, Ap5m1, Sesn1,
Anxa1, BC004004, Phpt1, Tmem167b, H2-Ea, Mir28a, Prelid2, Rprd1a, Gm12669, Bhlhe41, St6galnac2, Pus10, Atp6v1e1, Msh5, Ube2v1, Gm44504, Slc35g2, Platr8, Rab18, Cldn20, Nup88, Pira2, Cept1, Sorl1, Zfp518a,
Oosp2, Trip4, Taco1, Hmgn5, Ifi211, Mir697, Triap1, Alg14, Qtrt2, Pitpnb, Gpalpp1, Pip5k1b, Speer1m, Cyp2r1, Glod4, Adrb2, Arcn1, 5730408K05Rik, AA987161, Ss18l2, Glo1, Rhoq, Kpna2, Snx4, Mir340,
Mocs2, Ipo8, Mgll, Slc15a2, H2bc4, Zfp65, Aarsd1, Mrps25, Tent4a, Hscb, Bloc1s2, Gpr137b, Stard6, Glt8d1, Ppp1r21, Kyat3, Tex261, Mfsd1, Atp6v1h, Il4i1, Etfbkmt, Trim23, Insl6, Alg3, Snord33,
Nubpl, Ak2, Gnpda2, Snord58b, Uba2, Zfp408, Galnt1, Tpgs2, Herc4, Serpinb6b, Cxcr4, Bcap29, Sycp1, Mir186, Vamp7, Gsk3a, Entpd1, Dusp1, Wdr12, Hhat, Dennd5b, Lyar, Ftl1, Ccr5, Micu2,
Apobec1, Ehd4, Omd, Ddx47, Cyp2t4

Down-regulated or lower (243):
2610524H06Rik 4933427I18Rik 6430706D22Rik A630072M18Rik A630089N07Rik Abhd2 Acbd5 Ackr2 Adprm Alg8 Amelx Apobec3 Arhgap35 Arl9 Arnt As3mt Atl3 Atp5if1 B3galt2 B9d2 BC003331 BC005561 BC065397 BC094916 Bcl9
C1galt1c1 C3ar1 Cacna1e Calr Carmil1 Ccnyl1 Cd1d2 Cd55b Cdk6 Ceacam1 Cerkl Cfap96 Cfap97 Chic1 Chil5 Clec12a Coro2a Cst3 D130062J21Rik D230041D01Rik Ddx3y DEAR1 Dennd11 Dnajc1 Efcab14
Eif2ak2 Eif2s3y Eola1 Eps8l1 Erlin1 Esco1 F9 Fbxo48 Fgf7 Fkbp2 Fndc3a Gapt Gbp4 Gbp8 Gdap10 Gdpgp1 Gm10768 Gm13570 Gm614 Gm7609 Gml Gnpnat1 Gpr21 Gsap Gtpbp10
Gtpbp8 Gvin-ps3 Gvin-ps6 Gvin1 H2-Ab1 H60a H60b Hba-a1 Hbb-b1 Hbb-bt Hells Hepacam2 Hivep2 Hsd17b12 Hsdl2 Hsph1 Hus1 Ifi209 Ifi213 Ifitm3 Ift140 Ift27 Igkv9-120 Il18 Il5ra
Il9r Inpp4a Ipcef1 Ipp Jade3 Jhy Kbtbd7 Kctd4 Kdm5d Kmo Kynu Lacc1 Lcmt2 Lgmn Lilrb4a Lmbrd2 LOC100505143 Lrrk2 Ly6a Ly6d Ly6e Ly6k Lynx1 Lyrm4 Magt1
Mccc1 Mctp2 Mcts2 Mfhas1 Mir10a Mir142 Mir146 Mir15b Mir202 Mir24-1 Mir302a Mir30e Mir363 Mir680-2 Mirlet7f-1 Mmd Mmgt2 Mnd1 Mpeg1 Mrpl58 Mx2 Mzt1 Nab1 Naip5 Nbas
Ntan1 Nudt1 Oas2 Ocrl Or1o3 Or1o4 Or5w1 Osgin2 Parp8 Pcgf1 Pdcl Pfkfb2 Pgm2 Pik3r3 Platr25 Plekha1 Plpp3 Pop5 Pot1b Potefam3a Prdx2 Primpol Ptafr Pvt1 Rab11a
Ramacl Rasgef1b Rfesd Rgs10 Rnase6 Rnf213 Rsu1 Rtp4 S100a11 Samd9l Sbsn Sec61a1 Sema5a Spic Sidt1 Slc1a5 Slc25a11 Slc35d2 Slc4a7 Slc5a3 Slfn5 Slfn8 Snora20 Snora23 Snora31
Snora61 Snora75 Snord14e Snord15b Snord35a Snord42b Snord52 Snord85 Spmip7 Stk3 Stmn1 Stx19 Stx7 Suv39h2 Tasl2 Tbck Tet2 Tmem19 Tmem256 Tmem260 Trim12a Trim30b Trim30d Trim34a Trim5
Tspan32 Ubxn2a Uty Vmn2r96 Vps26c Xkrx Xrn1 Yars2 Zc3h12c Zfp125 Zfp40 Zfp534 Zfp560 Zfp600 Zfp758 Zfp950 Zfp987 Zmat1
